Organism: Homo sapiens
Source: Enrichr library RNA-Seq Disease Gene and Drug Signatures from GEO
Set type: genes differentially expressed between conditions of a GEO RNA-seq study
Resource: http://www.ncbi.nlm.nih.gov/geo/

Up-regulated or higher (497):
ABHD4, AC010970, ACADVL, ACO2, ACOT13, ACTB, ACTN1, ACTN4, ACTR1A, ACTR2, ACTR3, ADAM9, ADGRE5, ADRM1, AIFM2, AKT1S1, ALDOA, AMZ2, ANLN, ANP32E, ANXA1, ANXA2, ANXA3, ANXA5, ANXA6,
ANXA7, AP2B1, AP2M1, AP2S1, AP3S1, ARCN1, AREG, ARF4, ARHGDIA, ARL6IP1, ARPC2, ARPC5, ASNS, ASPH, ATG12, ATL3, ATP1A1, ATP1B1, ATP2A2, ATP2C1, ATP5F1C, ATP5MG, ATP5MK, ATP6V0B, ATP6V0E1,
ATP6V1A, ATP6V1E1, ATP6V1G1, AUP1, B2M, BABAM1, BAG3, BCAP31, BCL9L, BLMH, BLOC1S2, BLVRB, BSCL2, BSG, C6orf62, CALM1, CALM2, CANX, CAP1, CAPN1, CAPN2, CAPNS1, CAPZA1, CAPZB, CAVIN1,
CCDC47, CCNC, CCND1, CD151, CD63, CDC123, CDC37, CDKN1A, CDS2, CERS2, CFL1, CHCHD2, CHMP2B, CHMP5, CLDN4, CLIC1, CLPTM1, CLTB, CLTC, CLU, CMPK1, CNN2, COPB2, COPE, COPS2,
COPS3, COTL1, COX6C, COXFA4, CSDE1, CSNK1A1, CSTB, CTNNA1, CTSB, CTSD, CTSL, CYB5R3, CYRIB, DAP3, DCTN2, DDX1, DDX3X, DERL1, DIAPH1, DIP2C, DNAJA1, DNAJB1, DNTTIP2, DPP9, DSTN,
DUSP5, DYNC1H1, DYNLL2, EEF1B2, EEF1G, EIF1, EIF2A, EIF2S1, EIF3I, EIF3M, EIF4A1, EIF4G2, EIF5, EIF6, ELOC, ELOVL1, ENO1, EPHA2, EREG, ETF1, EXOC5, EZR, FAF2, FBXO2, FKBP1A,
FLII, FLNA, FLNB, FOSL1, FSCN1, FTH1, FUCA2, G6PD, GABARAPL1, GAPDH, GARS1, GBF1, GCLM, GDF15, GHITM, GLA, GLO1, GLRX3, GMFB, GNAI2, GNAI3, GPI, GPRC5A, GPX1, GRB2,
GSR, GSTO1, GSTP1, GTSF1, H3-3B, HADHA, HARS1, HIGD1A, HLA-C, HM13, HMGA1, HMGA2, HSD17B12, HSP90B1, HSPA1B, HSPA5, HSPA8, HSPA9, HSPB1, HSPB8, HSPD1, HSPH1, HTATIP2, IARS1, IDE,
IDH1, IER3, ILK, IQGAP1, IRAK1, JPT1, JUP, KCMF1, KCTD20, KCTD5, KCTD9, KDM2A, KIAA1191, KIF1B, KIF5B, KLHL21, KPNA2, KPNA4, KRT19, LAMB3, LAMC1, LAMC2, LAMP2, LAPTM4B, LASP1,
LDLR, LGALS1, LGALS3BP, LGALS8, LIMA1, LMNA, LRP10, MACROH2A1, MAP1LC3B, MAP2K3, MAPK6, MCFD2, MCL1, MDM2, ME1, MFSD12, MGST1, MICB, MKNK2, MMADHC, MOB1A, MPZL1, MRFAP1, MSN, MT-ND1,
MT-ND3, MTDH, MTRNR2L1, MTRNR2L12, MTRNR2L8, MVP, MYH9, MYL12B, MYL6, MYL9, NAA20, NAA50, NCKAP1, NCOA4, NDRG1, NDUFAB1, NDUFB9, NFE2L1, NIBAN2, NME1, NMT1, NPC1, NPLOC4, NQO1, NQO2,
NRAS, NRBP1, NRDC, NSFL1C, OAT, ODC1, OSGIN1, OST4, P4HB, PAFAH1B1, PAFAH1B2, PARP4, PCYT1A, PDIA3, PELO, PERP, PFDN5, PFKP, PFN1, PFN2, PHKB, PHLDA2, PIP5K1A, PIR, PKM,
PLAA, PLEC, PLIN3, PLS3, PMAIP1, POLR2E, POMP, PPIA, PPP1CB, PPP2CB, PRDX1, PRDX5, PRKAR1A, PROCR, PSAP, PSMA1, PSMA2, PSMA3, PSMA4, PSMA5, PSMA6, PSMA7, PSMB1, PSMB2, PSMB3,
PSMB4, PSMB5, PSMB6, PSMB7, PSMC1, PSMC1P1, PSMC2, PSMC3, PSMC4, PSMC5, PSMC6, PSMD1, PSMD11, PSMD12, PSMD14, PSMD2, PSMD3, PSMD4, PSMD6, PSMD7, PSMD8, PSME3, PSME4, PTGES3, PVR,
PXN, RAB10, RAB1A, RAB5IF, RAC1, RAD23B, RCC1L, REEP5, REXO2, RHEB, RHOB, RHOC, RHOF, RNF10, RPL15, RPL27A, RPL39, RPLP0, RPLP1, RPLP2, RPN1, RPN2, RPS10, RPS12, RPS19,
RPS20, RPS25, RPS26, RPS27A, RPS27L, RPS8, RPSA, RRM2, RTCA, RTN3, RTN4, S100A10, S100A11, S100A16, S100A6, SACK1H, SAT1, SBDS, SCPEP1, SDC4, SDHC, SEC13, SEC23B, SELENOT, SEM1,
SERINC1, SERINC3, SERPINB5, SFN, SH3BGRL3, SH3GL1, SHC1, SKP1, SLC16A3, SLC1A5, SLC20A1, SLC38A2, SLC3A2, SLC7A11, SLC7A5, SMS, SMURF2, SNRPD2, SNX3, SOD1, SPINT2, SQSTM1, SRPRA, SRXN1, STRAP,
SURF4, SYTL3, TAF9, TAGLN2, TALDO1, TATDN1, TAX1BP1, TBCA, TCP1, TFRC, TKT, TMBIM6, TMCO1, TMEM167A, TMEM59, TMSB10, TMSB4X, TMX2, TNFRSF10B, TNFRSF12A, TNFRSF1A, TPD52L2, TPM2, TPM3, TPM4,
TPT1, TRIB3, TRIP12, TRMT112, TUBA1B, TUBA1C, TUBA4A, TUBB4B, TUBB6, TWF1, TXN, TXNL1, TXNRD1, UBASH3B, UBB, UBC, UBE2K, UBE2M, UBE2Z, UBE3C, UBQLN1, UBR3, UBR4, UBXN4, UFD1,
UHMK1, UNC45A, UPP1, USP14, USP5, VASP, VAT1, VCL, VCP, VDAC3, VMP1, WBP2, WDR1, YBX3, YKT6, YME1L1, YWHAB, YWHAE, YWHAQ, YWHAZ, ZFAND5, ZYX

Down-regulated or lower (498):
PGAM1, CD44, NUCLEOLIN, NPM1, SET, IVNS1ABP, CENPF, STMN1, SMARCE1, WDR82, SKP2, RCC1, IFITM3, EIF4A3, SRSF6, CDCA7, PEBP1, SREBF2, DBN1, NUP62, GART, PPP1CA, MYC, SLC25A24, SAFB,
SLC39A7, CKAP5, DDX46, PRKACB, SNRPB, NSD2, LITAF, CDCA7L, EIF3A, PDIA4, NT5DC2, SHMT2, HSP90AA1, ILF3, COX7C, CHTOP, ARHGAP18, MTHFD2, MT-ATP6, TYMS, NOB1, RHOA, PMPCA, USP39, FBL,
SERBP1, TUBB, RNF187, RPL3, MRPL42, ANP32B, H1-10, NHP2, TRAF7, EFHD2, MEX3D, HNRNPR, TK1, RPS27, WDR6, MARCKSL1, FKBP4, GLUL, DDX42, TRIM28, TUFM, AHCY, JUND, HNRNPF, PYCR1,
HNRNPC, H2AX, SAE1, ABHD10, ALDH7A1, HMGB2, DDB1, PES1, MYO1D, DDIT4, MKI67, PALD1, NCAPH, FYTTD1, NOP53, HNRNPA2B1, CYC1, ITGB4, MT-CO2, B4GALT5, SQLE, TCF25, HAS3, EWSR1, LY6E,
C8orf33, RPS14, APEH, KDM1A, RPL26, GTF2I, PRDX2, S100A4, BIRC5, RPS2, PRMT1, NR2F1, FOXM1, RPS4X, CDT1, PEG10, DHX9, CDK1, MYBL2, PTBP1, SORD, PPFIBP1, RANGAP1, THRAP3, CHD4,
PTK7, CTNNB1, SF3B1, ZNF207, HNRNPA0, ALYREF, SLC25A5, H2AZ1, SLC1A3, RPL7A, SLC25A6, SF1, PRKCSH, PRKDC, NUDT21, PHGDH, NUP210, USP22, PRPS2, TMEM97, FAT1, DAG1, RPS9, RPL35A, EHF,
RACK1, DCTPP1, PHLDB2, SRSF7, LIG1, TPI1, SMARCD2, BAZ1B, KDM3A, SAPCD2, TCOF1, PSIP1, RAN, RPL28, SRSF3, APLP2, SLC25A39, AZIN1, SSRP1, GOLM1, SMARCA4, AFG3L2, MT1E, ACOT7, MLLT6,
MTAP, ATP5F1B, TRRAP, FANCI, HNRNPA1, KIF22, EIF4B, TOMM20, MSI2, FEN1, YBX1, NUP188, RPL6, NOLC1, DEK, MCM5, EPRS1, CSE1L, KPNB1, SLC38A1, NAT10, NME2, MTPN, GNB1, HSP90AB1,
RPL10, TOP2A, SF3B2, ANAPC5, TBC1D9B, RPL19, HNRNPL, SOX4, MARCKS, NUSAP1, ZWINT, PRF1, CTR9, OSMR, LZTS2, HMGN1, MTATP6P1, EIF3L, RPL32, TP53, RAC3, ATP5F1A, HMGCR, TIMP2, PSMD13,
PFKL, LAP3, HMGB1, PRRC2A, NCBP2, NTSR1, APEX1, PDP1, MCM3, EHMT2, HNRNPUL1, CDK4, EIF5A, TNS3, EEF2, RPL5, DNMT1, TSN, CBX1, FASTKD4, NOP56, EIF4A2, UHRF1, H3-3A, RPS3,
RPL13A, BRI3BP, RPS16, TCF3, NASP, SRPK1, CAV1, RPL11, SMARCA5, THAP12, FDFT1, EEF1A1, MLEC, CARM1, ZNF146, XRCC5, PPM1G, SFPQ, KITLG, TAF15, INTS14, EPOP, SCARB2, FASN, GALNT10,
PRR13, PLOD1, XPO5, PABPC1, STIP1, CRABP2, LSM14A, NPEPPS, RPL24, ABLIM1, KIFC1, MALT1, APP, LMNB2, TGM2, UBP1, DCBLD2, PRPF19, DHCR24, GPD2, TRIR, GPS1, CORO1C, HSPA4, RBBP4,
SKI, SCD, MSH2, COX5B, RPA1, FOCAD, STMN3, RPL23, DDAH1, MCM7, CPNE1, RNPS1, PAICS, CYB5B, SRSF2, RAD21, CIBAR1, SRSF1, PPRC1, MALL, SLC7A1, MAT2A, H1-0, KRT8, PPA1,
ERRFI1, HNRNPU, CALR, CNBP, PTMAP5, ACTG1, TRAP1, RPS18, MATR3, FUS, OGFRL1, DSP, NPM3, KHSRP, UBE2G2, PUF60, RPL30, NCAPD2, ATF4, ATAD2, GNPDA1, ALDH1A3, ITGA3, SLC25A10, BMP4,
CDK2AP1, NONO, IMPDH2, ANP32A, HNRNPD, MPRIP, MTHFD1, DDX18, CBX3, DHCR7, ST14, ERGIC1, IGFBP2, MSX1, RPL7L1, RPL13, CBX5, STK39, NAB2, PM20D2, LSM4, IER5L, CYP24A1, EEF1D, CAD,
HNRNPM, RPS11, STARD7, MT-ND4, PDCD11, CLUH, CCDC85C, NEIL2, HNRNPH3, SMARCC1, TMPO, ILF2, RRP1B, LPCAT1, ITPRIPL2, ZNF704, MT-CO3, AIF1L, WDR3, GNL3, U2AF2, MCMBP, RPL21, PLXNB2, HNRNPA3,
SYNCRIP, KHDRBS1, TRIM25, NOP14, NUCKS1, CDH3, CCNF, WRNIP1, PRPF8, TONSL, SLC25A3, LMNB1, LDHA, ITPRID2, EIF2S3, ID2, CLSTN1, WNT16, EIF3B, KDELR2, HNRNPK, SRRM2, BCLAF1, RPL7, MDK,
EIF1AX, CCAR2, RPL10A, BLTP2, ACLY, MAZ, RPL35, PLK1, RPS6, SCRN1, HMGN2, DDX17, CCDC85B, MAP4K4, RCN1, BOP1, GPT2, RPL27, KRT18, DHX15, MRPL12, LDHB, MCM2, TSEN34, HK2,
PRELID3B, BZW2, TPX2, RSL24D1, DDX39B, HMGB3, SUPT16H, FKBP5, RPL17, RPL22, RBP1, DDX23, RBM3, CKB, MT-CO1, MED13L, RCC2, MIF, MCM4, CYP51A1, KDM3B, RSL1D1, G3BP2, SEPHS1, CDK6,
MPP7, RPL29, UNG, SEMA6B, SLC29A1, SOD2, DUSP6, CCT7, ICMT, MT-ATP8, MCM6, RPL12, SUMO2, RPL41, APMAP, DDX5, IPO5, ALDH18A1, CHPF, RABL6, TARDBP, CPSF1, UBTF

Gene list: PSMD13 HCT116 (12h) Knockdown GSE57871
Study: GSE57871
